Organism: Homo sapiens
Source: Harmonizome dataset LINCS L1000 CMAP Signatures of Differentially Expressed Genes for Small Molecules
Set type: small molecule perturbation
Association: gene-small molecule associations by differential expression of gene following small molecule perturbation
Measurement: gene expression by L1000 assay

Increased expression (30):
1060P11.3, AKR1C3, ASNS, CBS, CD163, CLU, DDIT4, ERBB3, F13A1, H2AC6, H2BC21, HMOX1, LRRC17, LY96, MVP, NUPR1, PCK2, PHGDH, RNASE1, SEL1L3, SELENBP1, SELENOP, SLC3A2, SQSTM1, TACSTD2,
TRIM16, TSC22D3, TSKU, VAT1, VSIG4

Decreased expression (13):
CPE, CCNE2, CDC42, SPINK1, PLN, MMP9, PLA2G2A, RFC5, RRM2, ACAT2, KIF14, FGF13, FHL1

Gene set: BRD-K55071917_-666_MCF7_24.0_h_10.0_um
